BRD-K90382497_GW-843682X_A375_24_h_1.11_um
Homo sapiens, Harmonizome dataset LINCS L1000 CMAP Signatures of Differentially Expressed Genes for Small Molecules

Set type: small molecule perturbation
Association: gene-small molecule associations by differential expression of gene following small molecule perturbation
Measurement: gene expression by L1000 assay

Increased expression (79):
1060P11.3, AGR2, ATF3, AZGP1, BIK, BTG2, CCL20, CCN1, CCNA1, CDKN1A, CHAC1, CLDN3, CLGN, CLU, COMP, COQ8A, CPE, CTH, CXCL3, DLC1, DLK1, EFHD1, EGR1, FKBP11, GADD45A,
GDF15, H1-2, H2AC8, H2BC12, H2BC12L, H2BC5, H2BC6, H2BC7, H2BC8, H2BC9, HBEGF, IER5, IFRD1, IGHM, IGKC, IGKV1-5, IGKV3-20, IGKV4-1, IGL, IGLJ3, IGLV2-23, IGLV3-19, ITM2A, JCHAIN, JMJD6,
JUNB, LCN2, MAFF, MAP7, MEIS2, MLPH, MT1E, MYB, NR4A1, NR4A2, NR4A3, OSBPL3, PIP, PMAIP1, PPP2CB, PRKAR2B, PRKCH, PROM1, RHOBTB3, SESN1, SHB, SIK1, SLC38A2, SLC39A6, STEAP1,
TARP, TFF1, TSPAN7, TUBB2A

Decreased expression (74):
- ABCA1 (ATP binding cassette subfamily A member 1)
- AQP3 (aquaporin 3 (Gill blood group))
- ATP1B1 (ATPase Na+/K+ transporting subunit beta 1)
- BEX1 (brain expressed X-linked 1)
- CAMK2N1 (calcium/calmodulin dependent protein kinase II inhibitor 1)
- CCNE2 (cyclin E2)
- CCNF (cyclin F)
- CDH11 (cadherin 11)
- CDK1 (cyclin dependent kinase 1)
- COL6A1 (collagen type VI alpha 1 chain)
- CYFIP1 (cytoplasmic FMR1 interacting protein 1)
- CYFIP2 (cytoplasmic FMR1 interacting protein 2)
- DTX4 (deltex E3 ubiquitin ligase 4)
- EIF2S3 (eukaryotic translation initiation factor 2 subunit gamma)
- ENO2 (enolase 2)
- ERBB3 (erb-b2 receptor tyrosine kinase 3)
- F5 (coagulation factor V)
- FARP1 (FERM, ARH/RhoGEF and pleckstrin domain protein 1)
- FCGRT (Fc gamma receptor and transporter)
- FLRT3 (fibronectin leucine rich transmembrane protein 3)
- FXYD3 (FXYD domain containing ion transport regulator 3)
- GPC3 (glypican 3)
- GRK5 (G protein-coupled receptor kinase 5)
- GSDME (gasdermin E)
- HAPLN1 (hyaluronan and proteoglycan link protein 1)
- HLA-DRA (major histocompatibility complex, class II, DR alpha)
- HMGA2 (high mobility group AT-hook 2)
- HOXA5 (homeobox A5)
- IFI16 (interferon gamma inducible protein 16)
- IGF2BP2 (insulin like growth factor 2 mRNA binding protein 2)
- IGFBP5 (insulin like growth factor binding protein 5)
- IGSF3 (immunoglobulin superfamily member 3)
- IL6ST (interleukin 6 cytokine family signal transducer)
- KIF20A (kinesin family member 20A)
- LAMB1 (laminin subunit beta 1)
- LAMC1 (laminin subunit gamma 1)
- MAGED1 (MAGE family member D1)
- MARCKS (myristoylated alanine rich protein kinase C substrate)
- MARCKSL1 (MARCKS like 1)
- MGP (matrix Gla protein)
- NAP1L1 (nucleosome assembly protein 1 like 1)
- NDRG1 (N-myc downstream regulated 1)
- NETO2 (neuropilin and tolloid like 2)
- NID1 (nidogen 1)
- NUSAP1 (nucleolar and spindle associated protein 1)
- P4HA2 (prolyl 4-hydroxylase subunit alpha 2)
- PBX1 (PBX homeobox 1)
- PGM1 (phosphoglucomutase 1)
- PNMA2 (PNMA family member 2)
- PSIP1 (PC4 and SRSF1 interacting protein 1)
- PSPH (phosphoserine phosphatase)
- PXDN (peroxidasin)
- REEP1 (receptor accessory protein 1)
- RGS4 (regulator of G protein signaling 4)
- RNF128 (ring finger protein 128)
- S100A11 (S100 calcium binding protein A11)
- SFRP1 (secreted frizzled related protein 1)
- SFTPA2 (surfactant protein A2)
- SFTPB (surfactant protein B)
- SLC1A1 (solute carrier family 1 member 1)
- SOX11 (SRY-box transcription factor 11)
- SPARC (secreted protein acidic and cysteine rich)
- SUCLG2 (succinate-CoA ligase GDP-forming subunit beta)
- SYNM (synemin)
- TMSB15A (thymosin beta 15A)
- TNC (tenascin C)
- TOMM70 (translocase of outer mitochondrial membrane 70)
- TOP2A (DNA topoisomerase II alpha)
- TPM2 (tropomyosin 2)
- UBE2A (ubiquitin conjugating enzyme E2 A)
- UBE2C (ubiquitin conjugating enzyme E2 C)
- VCAN (versican)
- WNT5A (Wnt family member 5A)
- WWTR1 (WW domain containing transcription regulator 1)
